Gene list: BRD-K27656392
Species: Homo sapiens
Database: Harmonizome dataset LINCS L1000 CMAP Chemical Perturbation Consensus Signatures
Set type: small molecule perturbation
Association: gene-small molecule associations by differential expression of gene following small molecule perturbation
Measurement: gene expression by L1000 assay

Increased expression (43):
- RNF167 (ring finger protein 167)
- TNFSF12 (TNF superfamily member 12)
- TNFRSF13B (TNF receptor superfamily member 13B)
- CD40LG (CD40 ligand)
- CIDEA (cell death inducing DFFA like effector a)
- TENT4A (terminal nucleotidyltransferase 4A)
- POLR3D (RNA polymerase III subunit D)
- TNFRSF1B (TNF receptor superfamily member 1B)
- PLSCR3 (phospholipid scramblase 3)
- NPY (neuropeptide Y)
- CD6 (CD6 molecule)
- SNU13 (small nuclear ribonucleoprotein 13)
- APBA1 (amyloid beta precursor protein binding family A member 1)
- PRKCB (protein kinase C beta)
- DNASE1L2 (deoxyribonuclease 1 like 2)
- ARAP2 (ArfGAP with RhoGAP domain, ankyrin repeat and PH domain 2)
- LILRB5 (leukocyte immunoglobulin like receptor B5)
- ERG (ETS transcription factor ERG)
- PRRX2 (paired related homeobox 2)
- C11orf21 (chromosome 11 open reading frame 21)
- FCHO1 (FCH and mu domain containing endocytic adaptor 1)
- VCAM1 (vascular cell adhesion molecule 1)
- BEST1 (bestrophin 1)
- SUPV3L1 (Suv3 like RNA helicase)
- EFNB2 (ephrin B2)
- TMEM121 (transmembrane protein 121)
- TSC22D4 (TSC22 domain family member 4)
- TINAGL1 (tubulointerstitial nephritis antigen like 1)
- ZDHHC8BP (ZDHHC8B, pseudogene)
- CCR5 (C-C motif chemokine receptor 5)
- PSTPIP1 (proline-serine-threonine phosphatase interacting protein 1)
- HINT1 (histidine triad nucleotide binding protein 1)
- TMEM100 (transmembrane protein 100)
- IL10RA (interleukin 10 receptor subunit alpha)
- ROBO4 (roundabout guidance receptor 4)
- SV2C (synaptic vesicle glycoprotein 2C)
- CXCR3 (C-X-C motif chemokine receptor 3)
- ATP8A1 (ATPase phospholipid transporting 8A1)
- CCND2 (cyclin D2)
- DNAJC8 (DnaJ heat shock protein family (Hsp40) member C8)
- NOX5 (NADPH oxidase 5)
- EMC1 (ER membrane protein complex subunit 1)
- TPP1 (tripeptidyl peptidase 1)

Decreased expression (73):
POLR2I, PIGB, COX6B1, SPRED2, TMEM147, TBCB, GNA14, ITGB1BP2, MAP3K7CL, SPHK2, LRFN3, TRPC6, EDN3, OSGIN2, RPL13P5, H2AZ2, GSTA1, MMP28, ABCA11P, RNF128, KANSL1L, TFCP2L1, DSCR4, PAQR5, CNR2,
NDUFS3, EIF3K, HSPB3, HPGD, KCNMB1, NDUFB4, FBXL12, GPLD1, ACVR1B, CAPNS1, FUT3, PTENP1, TIMP1, NOX3, PIK3CA, EFR3A, CYP2C18, SMPX, TDRD7, ZNF516, RAB3GAP1, FMO5, TECTA, SLC5A12, RRAD,
COX6A2, PDLIM5, LPP, DNAI2, CYP2F1, CASQ2, RGS13, DENND2B, ACOX2, NR1H4, AICDA, MLNR, RAF1, MYH8, PRMT8, ZNF215, RBM42, WNT4, DPYS, MYOZ2, AKIRIN1, TPH1, NDUFS7
